# BRD-K26738018

Organism: Homo sapiens
Source: Harmonizome dataset LINCS L1000 CMAP Chemical Perturbation Consensus Signatures
Set type: small molecule perturbation
Association: gene-small molecule associations by differential expression of gene following small molecule perturbation
Measurement: gene expression by L1000 assay

Increased expression (185):
DBF4, CENPC, HECA, CDC37L1, CYRIA, MFSD1, ERCC6L, UBAP1, C9orf78, CCDC186, FBXO34, RP2, HAUS6, ARG2, ZNF165, AARS1, PLK4, HSF2, RNF38, YOD1, ELOA, RRN3, CDC40, CEP97, MMUT,
USP6NL, MAD2L1BP, HEXIM1, ING1, PTN, AGO4, TRIM24, GAN, DKFZP586I1420, STIL, FBXO5, RCOR1, STK38, CDC5L, RASAL2, MIR22HG, SNIP1, KDM7A, RNF6, DDX43, FBXO3, CEP76, NDC80, MAP2K1, PLAUR,
APC, DHX29, PPP4R3B, PIP4K2C, TRAF6, ZKSCAN5, ING3, CASP9, LRRC15, VCPIP1, THUMPD1, RESF1, ARID4A, SLC9A6, SRSF5, BTC, TMF1, SRPK1, MORF4L2, COL11A1, SELENBP1, TVP23B, DAAM1, ST3GAL6, NKX2-2,
WDR37, SMG8, ATP6V1E1, DPYSL4, GCC1, UTP3, PIPOX, TLR1, MTM1, RNPS1, ENOX2, CDK12, MMP9, CTH, CENPI, AGTPBP1, PPP2R2A, SPATA2, ZC3H14, RBM15, TRIP4, HAUS3, JAG1, CDK19, FASTKD5,
RPS18, PAPOLA, NPC2, FBXO11, UBE2D1, RAB22A, NPL, ACBD3, AKAP7, SHOC2, RIT1, YES1, CHUK, YY1AP1, DDX24, PHF14, CAT, CAB39, AHCTF1, CEMIP2, KLHL7, BLTP3B, ZDHHC7, BNIP3, OLFM4,
PTPRN, LCOR, ANKRD12, CDK13, CDH1, NMNAT2, DDI2, ADH6, RNF8, KIF23, PCYT1B, GARS1, RRAGC, PPM1B, PIGA, KIAA0232, SERINC1, UPK1A, CHML, ZCCHC8, TMEM59, ATG2B, GINS3, CNOT1, RIPK1,
WDR19, ING2, CBLL1, MKLN1, TAX1BP1, TOMM70, GTF2B, SH3GL2, DNAJC3, SIRT1, KBTBD2, RPL21, GCLC, CYTH1, WDR26, BAG5, SEC63, GSPT2, PBRM1, YTHDF3, WDR47, NRBF2, SLC35F5, ARSB, USP1,
MAN1A2, RAP2B, SUMO1, EIF2AK3, EEIG1, EIF1, ADAM7, MFAP1, PIK3C3, OSBPL8

Decreased expression (250):
MRPL12, ARHGDIA, CTDSPL, GPS1, GATB, PGLS, MGAT4B, NPY6RP, NME1, PRMT1, ACVRL1, LINC00652, TRPC2, DIPK2B, RPS6KA4, B4GALT7, FAM76A, RHBG, RHOC, OGFOD3, MRPL23, HOXB1, OR7C2, ILK, ATF6B,
MRPS12, KDELR1, CAD, FAM86C1P, TRIM5, CD151, ZDHHC24, ADRA2B, PCBD1, TAF10, ECH1, TEX13B, CENPX, PMVK, PTK7, ARMC7, NT5C, OXLD1, GPR15, HAUS7, CLPP, BMP4, LGALS1, SLC2A4RG, TSR3,
BAD, MRPL17, CNTFR, DOCK6, FASN, GNB2, PPP5C, MRPS34, FAAP100, PGLYRP4, ACKR4, MZT2A, ECE1, PROCR, ADISSP, POLR2E, SPPL2B, APRT, RBPJL, TPSG1, PTK6, CPLANE2, SLC35F6, GADD45GIP1, ZBTB44,
COQ4, VIPR1, PSD4, FOXD1, RAC3, PPP1R14B, ATN1, PDAP1, BOP1, DMAC2, PRDM12, GFER, BCAS4, PTPA, KIF25, HRAS, SNX17, SLC12A7, MMP27, LAMTOR2, SLC22A14, ACTR1B, HTR3B, BCL7C, MYO15B,
CTDSP1, EXOSC5, PLD2, ZNF221, MRC2, MPDU1, HSF2BP, TAF1C, HEMK1, SCN10A, PLEKHG6, SRM, AAAS, DCHS2, CYBC1, ATF7, TFAP4, GPR12, MMP24, FXYD5, DNAH2, LIMS3, RRP9, NTF3, THAP4,
TUB, VEGFB, ARHGEF1, NFIC, HEMK2, SNRPF, PKD2L1, ASMTL-AS1, BICDL1, SLC67A1-AS, CASZ1, ARL6IP4, MYDGF, ARHGEF10, PEX16, PTMS, SLC17A4, ASPSCR1, TPI1, MVP, BCKDK, POLM, APBA1, NHP2, PTDSS2,
SLC5A7, TRMT112, HSPBP1, SLC35H1, FOXP3, DDX31, SLC5A5, CST5, EHD2, SHARPIN, PON2, GAS8-AS1, LSM4, VAV2, NDST1, PDE6G, PCBP4, GPR31, GPX1, SLC6A3, INO80D, LGALS13, VPS53, ACOT8, HCFC1R1,
SPINK5, NDUFAF3, ARPC1B, ARFIP2, FDXR, GANAB, TP53, NUTF2, SLC39A4, RFXANK, BAX, COPS6, ENG, PREX2, MPV17, MRTO4, U2AF2, PYCR3, HMOX2, ATP5MC2, SYNPO, CNOT3, ARHGEF38, TMEM259, NUP188,
PPP1R13L, PKD1L1-AS1, HOXB7, CASKIN2, TSPAN32, CBX8, C1QBP, HSF1, NAA80, SCNN1B, GRM4, NREP, CUEDC2, RGCC, MRPS7, ARRB1, PTGES2, MAP3K12, C6orf15, CHRNB3, TMED9, PNPO, SFTPA2, PXMP2, ANXA2P2,
PRPF19, RRP7A, PPDPF, TNS2, PRPF31, ABO, H2AC13, TMEM223, HPSE2, ALOXE3, PTGER1, CETN3, FAM124B, SLC6A7, FRMD8, SARS2, FABP5, SLC25A10, EYA4, TP53I3, GML, DOC2B, SLC28A1, TFDP3, ZNF324B
